Gene set: CPC019 MCF7 24H-BRD-K11072542-10.0
Species: Homo sapiens
Database: Enrichr library LINCS L1000 Chem Pert
Set type: genes differentially expressed after treatment with a drug or compound
Resource: https://clue.io/

Up-regulated or higher (52):
- ABCC5 (ATP binding cassette subfamily C member 5)
- ADAM17 (ADAM metallopeptidase domain 17)
- AHCYL2 (adenosylhomocysteinase like 2)
- AP1S1 (adaptor related protein complex 1 subunit sigma 1)
- APBA1 (amyloid beta precursor protein binding family A member 1)
- ARIH1 (ariadne RBR E3 ubiquitin protein ligase 1)
- ASAP2 (ArfGAP with SH3 domain, ankyrin repeat and PH domain 2)
- ATP6V0E1 (ATPase H+ transporting V0 subunit e1)
- BCLAF1 (BCL2 associated transcription factor 1)
- BMP10 (bone morphogenetic protein 10)
- C1orf35 (chromosome 1 open reading frame 35)
- CAPG (capping actin protein, gelsolin like)
- CCND2 (cyclin D2)
- CDK17 (cyclin dependent kinase 17)
- CEP104 (centrosomal protein 104)
- CHD8 (chromodomain helicase DNA binding protein 8)
- CLDN15 (claudin 15)
- COMMD8 (COMM domain containing 8)
- COPZ1 (coat protein complex I subunit zeta 1)
- CPD (carboxypeptidase D)
- CYP39A1 (cytochrome P450 family 39 subfamily A member 1)
- CYP51A1 (cytochrome P450 family 51 subfamily A member 1)
- DMWD (DM1 locus, WD repeat containing)
- DRAM1 (DNA damage regulated autophagy modulator 1)
- ENDOU (endonuclease, poly(U) specific)
- EPOR (erythropoietin receptor)
- FAM234B (family with sequence similarity 234 member B)
- GRM5 (glutamate metabotropic receptor 5)
- GYG2 (glycogenin 2)
- HTR5A (5-hydroxytryptamine receptor 5A)
- IMPG1 (interphotoreceptor matrix proteoglycan 1)
- INPP5D (inositol polyphosphate-5-phosphatase D)
- ITGB1BP1 (integrin subunit beta 1 binding protein 1)
- L1CAM (L1 cell adhesion molecule)
- LOX (lysyl oxidase)
- MAP2K2 (mitogen-activated protein kinase kinase 2)
- MEIS3P1 (Meis homeobox 3 pseudogene 1)
- MTMR7 (myotubularin related protein 7)
- NBR1 (NBR1 autophagy cargo receptor)
- NCR3 (natural cytotoxicity triggering receptor 3)
- NQO2 (N-ribosyldihydronicotinamide:quinone dehydrogenase 2)
- PIGF (phosphatidylinositol glycan anchor biosynthesis class F)
- PNP (purine nucleoside phosphorylase)
- PPP2R5D (protein phosphatase 2 regulatory subunit B'delta)
- PRC1 (protein regulator of cytokinesis 1)
- PRPF18 (pre-mRNA processing factor 18)
- RABEPK (Rab9 effector protein with kelch motifs)
- RAD50 (RAD50 double strand break repair protein)
- SH3BP5 (SH3 domain binding protein 5)
- TAF1A (TATA-box binding protein associated factor, RNA polymerase I subunit A)
- UBQLN2 (ubiquilin 2)
- ZNF443 (zinc finger protein 443)

Down-regulated or lower (33):
- ALDH3B1 (aldehyde dehydrogenase 3 family member B1)
- ALDOC (aldolase, fructose-bisphosphate C)
- ANKRD2 (ankyrin repeat domain 2)
- ARRB2 (arrestin beta 2)
- CALCRL (calcitonin receptor like receptor)
- CCDC91 (coiled-coil domain containing 91)
- CD3G (CD3 gamma subunit of T-cell receptor complex)
- CD58 (CD58 molecule)
- CENPM (centromere protein M)
- CIB2 (calcium and integrin binding family member 2)
- CNOT3 (CCR4-NOT transcription complex subunit 3)
- COMMD4 (COMM domain containing 4)
- EIF4EBP1 (eukaryotic translation initiation factor 4E binding protein 1)
- ELAVL4 (ELAV like RNA binding protein 4)
- ERBB2 (erb-b2 receptor tyrosine kinase 2)
- FASTKD1 (FASTK mitochondrial RNA regulator 1)
- FLJ42627 (uncharacterized LOC645644)
- FMO2 (flavin containing dimethylaniline monoxygenase 2)
- GOLGA1 (golgin A1)
- GRN (granulin precursor)
- HCG4 (HLA complex group 4)
- LAGE3 (L antigen family member 3)
- LSR (lipolysis stimulated lipoprotein receptor)
- MNAT1 (MNAT1 component of CDK activating kinase)
- MYL9 (myosin light chain 9)
- OR10J1 (olfactory receptor family 10 subfamily J member 1)
- RBM15B (RNA binding motif protein 15B)
- RFX5 (regulatory factor X5)
- RPL39L (ribosomal protein L39 like)
- TM9SF3 (transmembrane 9 superfamily member 3)
- TNFRSF21 (TNF receptor superfamily member 21)
- TNIP1 (TNFAIP3 interacting protein 1)
- TOPBP1 (DNA topoisomerase II binding protein 1)
